# KISS1R knockdown 96h A549

Organism: Homo sapiens
Source: Enrichr library L1000 Kinase and GPCR Perturbations
Set type: genes differentially expressed after knockdown, knockout, mutation or overexpression of the named gene
Resource: https://clue.io/

Up-regulated or higher (300):
ACKR4, ACOT11, ADAM3A, ADAMTS6, ADGRB2, ADRB2, ALK, ANKS1B, AP3M2, APBB3, ARSD, ASMTL, ATG3, AVPR1A, BAALC, BIN2, BLZF1, BMP10, BPNT1, BRSK2, BTC, C3, CACNA1C, CACNA1E, CACTIN,
CBFA2T2, CCDC121, CCDC57, CCDC87, CCK, CCNK, CCR6, CCZ1, CDC37, CDO1, CEP290, CEP41, CERNA1, CFAP46, CFAP70, CHRNB4, CLUL1, CNOT2, COL6A2, COQ10B, CORO2B, COX7C, CPA2, CRYBA2, CRYBB1,
CSNK1D, CYBC1, DCAF4, DDB1, DDX27, DDX3X, DGKG, DKFZP434C153, DNAH7, DNAI1, DNAJC28, DOCK6, DRG2, DUS2, DUSP22, DUX4L8, EDEM2, EFNA2, EGR3, ELOA2, ELOC, ENDOU, EPCIP, EXOSC1, FABP6,
FAM135A, FAM182A, FAM204A, FEM1B, FER1L4, FETUB, FGF8, FLJ13224, FLJ42627, FOXN3-AS2, FRAT2, FSTL4, G3BP1, GABRB1, GAD2, GADD45A, GAGE1, GALR2, GAS8-AS1, GCM1, GCNT4, GJB3, GLE1, GLRA1, GLRA3,
GMEB2, GNL3, GPALPP1, GPR17, GPR22, GRB10, GREM2, GTPBP10, GUCY2F, H2BC11, H3-4, HAGH, HBE1, HBEGF, HCN4, HHLA1, HOXA2, HOXD9, HP, HR44, HRAS, HS3ST1, HSPA4, HTR2C, IFNA21,
IFNA5, IFNA7, IL12RB1, IL21, INSL5, IRAK3, ITGA9, KCNV1, KDM4D, KHDC1L, KHDC4, KHK, KIAA0408, KIAA1654, KLF17P1, KLHDC4, KLHL35, KLHL4, KRTAP1-3, KRTAP2-4, LGALSL, LINC00588, LOC100093698, LOC100287387, LOC100507164,
LOC220077, LPL, LYRM9, MAGEC3, MAP7D3, MARK4, MBNL3, MEP1B, MGC2752, MGC2889, MICOS10P1, MLXIP, MMP27, MOCS3, MOGAT2, MSH3, MTNAP1, MTNR1A, MTRF1L, MTUS2, MUC13, MUC6, MYB, MYNN, MYO3A,
MYO7B, N4BP1, NCF2, NEK1, NIT1, NPR2, NPR3, NR2E1, NR2F6, NYX, OCM2, OR10H2, OR11A1, OR1E1, OR2H1, OR2J3, OR3A1, OSBPL7, PAX4, PCDHA2, PDE6H, PGF, PGLYRP4, PIP5K1B, PITPNM3,
PKD2L2, PLN, PMCH, PODXL2, POU3F2, PREX2, PRKG1, PRX, PSG11, PSG3, RAB4B, RALGAPA1, RASSF1, RBMXL2, RDX, RFX1, RGS12, RIOX2, RPE65, RPL23, RPP40, RPUSD2, RRP7A, SAMHD1, SBNO1,
SCGB1D2, SHC3, SLC13A4, SLC18A3, SLC19A4P, SLC1A1, SLC6A20, SLIT1, SLITRK2, SNCAIP, SNRNP70, SOCS3, SP110, SPAG8, SPAM1, ST20, STARD3, STRA13, STXBP5L, SUGP2, SULT1E1, SYNM, SYNPO, TAF13, TAF9B,
TAS2R10, TAS2R14, TCFL5, TEC, TECPR2, TECTA, TEX28, TH, THOP1, THPO, TM4SF5, TMCO6, TMEM74B, TMEM8B, TONSL, TP53AIP1, TRAF3IP2, TRAP1, TREM1, TREX2, TSEN2, TSFM, TTC22, TTLL5, TXNRD1,
UBE2B, UBE2D3, UPK2, URI1, USP27X, USP29, VPS33B, VPS37B, WDR41, WFS1, XIAP, XPNPEP1, XYLB, YKT6, ZBED1, ZBTB33, ZC3H3, ZCWPW1, ZFX, ZNF287, ZNF343, ZNF613, ZNF682, ZPR1P1, ZXDB

Down-regulated or lower (300):
PEG10, IL33, S100G, NUDT21, RERE, C1QBP, MCM6, TSPYL2, SCNN1G, SALL1, LHB, DOCK1, CCDC28B, GRK6, LOC440792, RECQL4, FUZ, LRRC37BP1, GABPB1-IT1, RNF126P1, DDB2, JMJD1C, DBH, GTF2A1, TBXAS1,
GOLGA2P5, MAP4K4, ROM1, CT55, CUL4B, DOK4, CYTIP, COA1, CXCR3, SLC35A1, LYN, TCF3, PTDSS1, PPP4R3B, FBXO40, TSPYL4, RCE1, GPN2, H4C2, GTF2H4, VEZF1, DPY19L4, LNPEP, INTS6, PLXNC1,
LRRC36, CHST2, ANXA11, CHD1, MAP3K6, ITGA10, CACNG5, ZC2HC1C, HYDIN, LPCAT3, RBMX, AMELY, GMEB1, CTDP1, TRIM14, TUBBP5, ENOPH1, OPRL1, P3H3, CLIC1, APEX1, CCDC106, FBXO42, PCDHA5, B3GAT3,
POLDIP3, HMGN2, ARPP19, MED12, CTSS, PRR16, LOC100129648, FAM66D, FRS3, UTP20, PLSCR1, LSM5, CDKN2B, IL19, MTERF1, MINDY2, UCHL5, PKMYT1, DENND2B, KCNA3, SMARCD1, CEP164, PECR, DAG1, ATP6V0A2,
DNAJC16, MYOF, BRWD1, FCN2, ABHD11, CHD3, CASQ2, STRADA, EPB41L2, CCDC9, KYAT1, SVIL, PCBP2, SLC5A5, FOXM1, SMNDC1, PACSIN2, KRI1, ABI2, MADCAM1, SOCS1, FAM110D, ACO2, ATP5MG, CBLB,
CFAP74, KIFBP, RIT1, KCNC4, F2R, DNAH6, ZNF174, N4BP3, IGKC, TGFBRAP1, OGG1, PDCD6IP, PLA2G4A, YWHAZ, RPS29, CRK, ZNF609, ENTPD2, TLR8, SLC9A5, OR2S2, IFNAR2, DDO, DPF3, APBB2,
EFCAB6, EMC1, CCHCR1, EMSY, KLHL1, RAB3D, HSD17B3, FGF17, FAH, RECQL5, HOXC13, RRM2, SARS2, PFN1, FOLR2, ELOA, BCAS3, BRF1, THG1L, KLHDC2, STOML2, UTP25, UBA52, CASD1, RPS17,
APBB1, LINC00312, SUMO4, SCLY, USP39, INTS5, GLCE, THADA, NRIP3, TFEB, ABHD2, ATXN7L1, SLC25A38, ANKRD26, ORMDL2, RPS4X, GUCA1B, UBXN6, GDNF, RAB30, RABL3, RPL30, SERINC5, TCL1B, ABCB9,
KCNA4, RYBP, GRM1, SUMO2, TRIM3, CAMK1G, SLITRK5, BORCS6, SGK2, SMG6, ZNF629, POLB, ZNF107, FLT3LG, ST3GAL6, RBBP5, ZNF200, SDC4, MLH1, PELP1, RPS10, GRM6, COL4A4, FAM163A, RAB36,
RCN2, EPHA1, SLCO4C1, FBXL2, NRP2, AGMAT, NOD2, EHD2, KIF22, DNAJB6, USP15, CMKLR1, RDH8, CACNG1, SLCO1A2, SHISAL1, PRKD2, ELP1, ZWINT, RMND5B, CTPS2, ALKBH4, ARID4B, CKB, NUP93,
CHRD, KIR2DL5A, RPS13, OSBPL10, ZC4H2, PNMA2, NPAS1, TRPA1, RGS7, SNRPA, MRM1, HIVEP3, ABCC9, MAK, ESRRB, VSIG10, KCTD2, ATP8B2, CDH17, IFNA17, EPRS1, CREB3, ZPR1, THOC6, GPR137B,
PLA2G3, LILRB1, FBXO34, DARS2, SLC18A1, EDNRB, GAPDH, ACADL, FANCC, DNAAF1, YBX3, MRPS14, ABHD14A, TYMS, TMEM151B, STRN, DZANK1, IL7, SLC25A6, POLR2C, ARMC6, TLE6, DPYSL4, TK1, ANGEL2
